# PCDH10

Organism: Homo sapiens
Source: Harmonizome dataset CM4AI KOLF21J CRISPRi Gene Perturbation Atlas
Set type: gene perturbation
Association: gene-gene perturbation associations by differential expression of gene A following perturbation of gene B
Measurement: gene expression by RNA-seq

protocadherin 10. This gene belongs to the protocadherin gene family, a subfamily of the cadherin superfamily. This family member contains 6 extracellular cadherin domains, a transmembrane domain and a cytoplasmic tail differing from those of the classical cadherins. The encoded protein is a cadherin-related neuronal receptor thought to function in the establishment of specific cell-cell connections in the brain. This gene plays a role in inhibiting cancer cell motility and cell migration. Alternative splicing results in multiple transcript variants encoding different isoforms. [provided by RefSeq, Jan 2015] (NCBI Entrez Gene Database, 57575)

Increased expression (295):
FAM178B, ZNF582, SIX2, GOT1L1, EQTN, SLC5A8, FAM167A, CHRND, WDR88, RXFP1, PI15, DNER, SPINK2, SRL, LOX, ELAC1, IDO2, MAG, GAPDHS, FOSL2, EDAR, IRF8, GDA, OAS3, ATP13A4,
ISM2, OR2A25, ZNF99, PPBP, PGAM2, ATG9B, CC2D2B, MYOM2, SLC39A4, SYCE2, TRPV3, PTGER3, MS4A15, DPPA3, SHD, S100A1, PNOC, MUC20, GYPE, SFXN3, CCL3L3, WNT3A, NOD2, PEAR1, SH2D6,
ACCS, LRRC56, AIFM3, SLC16A6, SLC16A8, ASB14, ADH1A, RPL27A, HMX2, SIM2, LRTM3, CPLANE2, ETFBKMT, CRACDL, CCN5, H4C1, H1-6, SELP, BGN, TNFRSF11B, PANK4, MYH3, TNNC1, WDR97, ALKAL1,
MPIG6B, SPMIP2, OR56B2, SPEGNB, CIMAP1D, NPIPA6, PNMA8C, SMIM45, TMEM238L, CLTRN, MUCL3, H2BW1, DUSP29, UBXN2B, ACTA2, FRG2C, CDKL4, CNTN6, HNF1A, BEST3, GPR85, LRRC71, PABPC1L2A, IL1R2, SPAG4,
LSP1, C1QTNF1, GDF15, POU2F2, POU2F3, LEKR1, FIMP1, TBC1D3L, SLC2A7, LPIN3, APOBEC3H, ZNF441, GPR37L1, LY6H, IMPG2, SMTNL1, GATA3, GATA5, CCDC92, STK31, ZIM2, MAGEB17, CATIP, PPP1R14C, LIME1,
SPRN, SLC52A1, FCN3, TEKT3, CPO, BOLL, UTS2B, SLC51B, LAMP3, SDS, FUT3, AMH, MST1, SCN3A, SP100, CEL, CPM, SMIM22, TEKT2, ADAM7, OLFML1, DKKL1, NOX1, DDX60, ETNPPL,
ZDHHC11B, PIK3IP1, TNR, CD52, TREH, PMP2, NUFIP1, MS4A7, PCDHGB2, SNX31, PSKH2, KCNK7, CLEC4G, SSR2, TESPA1, ABCA4, MEIG1, RASGRF1, CCR10, WFDC11, PITX3, EIF4EBP3, LKAAEAR1, IRX4, C5orf47,
INPP4A, PODN, ENPP3, ITGA4, GAD1, DCHS2, CLCF1, SEZ6L, BTG2, NPM2, STRC, WNT4, CCNA1, ESPNL, MOS, IFI35, AKR7A3, PLCD4, PADI1, GREM1, IDI2, LY6G5C, KCTD19, SYTL4, NLRP1,
OPTC, LPO, LANCL3, GLIPR1, IGIP, CEACAM21, SLC33A2, GID4, GAS7, CDH4, PMF1, MLX, TMEM255B, SEPTIN5, ZNF841, CYB561D1, CCDC81, LARS2, CTXND1, INCA1, INSIG2, DET1, MIER3, NEK11, MNMIP1,
ZNF322, PNPLA4, SLC38A1, DNM2, ATP5MK, RUFY1, NME8, CHCHD10, ZFAND2B, SF3A2, RNLS, DHRS4L2, ARHGAP9, MUC3A, PGP, MARK4, GPX4, RPLP1, LRCH1, RPS19, APELA, ARMCX5, TLCD4, TNRC6B, PAM16,
CNOT9, CENPI, RPL13A, RPL3, BCL7C, GCNT1, SLC49A3, OVGP1, SAYSD1, SPTBN5, ENTPD7, EXOC6B, AKR1B1, GNB5, PANK3, FYCO1, PDE3B, CC2D1B, LMO7, BFAR, PLEKHF1, CD74, EIF4A2, DYNC1LI1, PRKCE,
PPP4C, PEF1, ABRACL, GLB1, ZMAT1, USP44, ST8SIA6, NTAN1, ITPA, THAP6, CNNM2, NT5C, MAGT1, EXOSC4, KCND1, CST3, BCL9L, CYB5R3, PRDX5, NKTR

Decreased expression (158):
GRID1, CD7, SPTLC3, DISP2, SNTN, SLC8A3, BTN3A2, TRA2A, GCKR, PARP9, TECTA, SERF1A, HAP1, SPTBN4, MFN1, ACTA1, MPPED1, ANKRD44, ATP13A3, HBEGF, WSCD2, RAC2, WDR31, DHRS2, TAS2R30,
IDNK, ENPP1, MMP14, FAM78A, NHLRC1, GAB3, SPHKAP, YPEL4, CCDC121, BOLA2B, DHFR2, MSMP, DHX58, POPDC1, BARX1, SPATA18, PCSK1, PATL2, TBX15, SPEF2, PLAC8, CCDC85A, IAPP, SH3TC2, PCBP1,
SMAD9, LZTR1, HOGA1, JUNB, CALB2, ADGRB1, NUP54, TTLL10, SCAF4, BLM, VPS11, DUS3L, HPCAL1, AGAP9, TK2, FGF11, COQ6, KLHL32, SOAT1, TMEM41B, KIZ, RTN1, SGK1, EPB41, GPR141,
ANO9, NFATC1, PEX11A, HOMER2, MARVELD2, PDCD11, CILP2, SDK2, SEPTIN4, ANKRD6, ANAPC7, FHL2, MNS1, ZNG1F, RUMY2, TRAPPC2L, EML3, ASPN, PPM1E, FAM120AOS, CHD4, PAK1, PDLIM7, ZBTB21, GASK1A,
TMEM33, SEC63, ZSWIM9, RNF135, ZFP2, DRICH1, OLFML2A, RAB1A, RFXANK, PLEKHM3, NEMP1, MTURN, PLPP1, EGF, CCND1, AASDH, UBTD2, TMUB2, CD40, MANEA, PRRC2B, STRADA, CENPL, TEX261, NBPF15,
RFESD, MT2A, PASK, AP1G1, MAP3K3, PGM2, CTNNA1, MTMR9, GPR135, EVI2B, ELAVL2, HCFC1R1, POLR3E, EPOR, WHAMM, C4orf36, LIMD1, SLK, FAM53B, PHETA1, ZNF546, ADPRM, DNAH6, LIPT2, SPAG1,
SPTB, PLXNA4, PIGG, KCNB1, TOMM5, MLLT10, DRC3, ZMYM6
